Organism: Homo sapiens
Source: Enrichr library Disease Perturbations from GEO
Set type: genes differentially expressed in disease samples or models against controls
Resource: http://www.ncbi.nlm.nih.gov/geo/

Up-regulated or higher (375):
ABHD17A, ACTB, ACTR2, ACTR3, ADAR, ADD3, ADGRE5, ADGRG1, ANXA1, ANXA2, ANXA5, AP3S1, APMAP, APOBEC3A, AQP9, ARHGAP25, ARHGEF3, ARID5B, ARL6IP5, ARPC2, ARPC5L, ATP1B3, ATP5F1A, ATP5F1E, ATP6V0C,
ATP6V0D1, AUTS2, B2M, B4GALT5, BASP1, BCL2A1, BIRC2, BMI1, BRD2, BTBD1, BTN3A1, BTN3A2, BUD23, C11orf21, C3AR1, C6orf62, CALM1, CALM2, CAP1, CAPN2, CAPZA1, CASP8, CCL2, CCL20, CCL3,
CCL4, CCL5, CD14, CD160, CD2, CD247, CD3D, CD3G, CD52, CD53, CD63, CD74, CD81, CD83, CD99, CEBPB, CELF2, CFL1, CHFR, CIRBP, CLEC2B, CLIC3, CMTM6, CNBP, CNOT7,
COQ10B, COX6C, CSK, CST3, CST7, CTSL, CTSW, CX3CR1, CXCL1, CXCL2, CXCL3, CXCL8, CYBA, DBI, DDX21, DDX24, DDX5, DKFZP586I1420, DNAJA1, DPP8, DUSP6, EAPP, EEF1A1, EEF1A1P9, EEF1D,
EFHD2, ELF1, EMP3, EPS15, ERBIN, ERH, FAM53B, FCER1G, FCGR3A, FCGR3B, FCN1, FGL2, FGR, FKBP11, FLNA, FTL, FYN, GBP2, GGA1, GLUL, GNB1, GNG5, GNLY, GOLGA7, GOLPH3,
GZMB, GZMH, H3-3B, H3P6, HAUS2, HBA1, HBB, HCAR3, HCLS1, HERPUD1, HLA-A, HLA-B, HLA-C, HLA-DMA, HLA-DMB, HLA-DPA1, HLA-DRA, HLA-DRB1, HLA-DRB3, HLA-DRB5, HLA-E, HLA-F, HLA-G, HLA-J, HMGB1,
HMGN2, HMGN3, HMGN4, HNRNPA1, HNRNPA1P10, HNRNPH1, HNRNPK, HOPX, HSPA1A, HSPA5, ID2, ID2B, IER2, IFI30, IFIT3, IFITM1, IFITM2, IFITM3, IFNG, IFNGR2, IGLV1-44, IL10RA, IL1B, IL6, ISCU,
ISG20, ITGAL, ITGB2, ITM2A, ITSN2, JAK1, KCMF1, KIR2DL2, KIR2DL5A, KIR2DS2, KIR2DS5, KIR3DL1, KIR3DL2, KIR3DL3, KLF2, KLRC1, KLRC3, KLRD1, KLRF1, KLRK1, KRAS, LAMP1, LAP3, LASP1, LGALS1,
LGALS3, LIPA, LITAF, LOC728825, LPCAT1, LYN, LYZ, MAFB, MAT2B, MATR3, MIR1244-3, MKNK2, MNDA, MORF4L1, MS4A1, MSN, MT2A, MTCH1, MXRA7, MYD88, MYL12A, MYL12B, MYL6, MYO1F, NAA50,
NACA4P, NAE1, NAMPT, NBPF10, NDUFA1, NFKBIA, NKG7, NOTCH2NLA, NPC2, NPTN, NUCLEOLIN, OASL, OAZ1, ODC1, PDCD10, PDIA3, PDLIM1, PELI1, PFN1, PHF1, PHF11, PLAAT4, PLEK, PNRC1, PNRC2,
POMP, PPIB, PPP1R16B, PPP2R5C, PRF1, PRKACB, PRKCB, PRKCH, PRPF40A, PRR13, PRSS23, PSAP, PSMB3, PSMB9, PSME1, PTGS2, PTMA, PTMAP5, PTP4A2, PTPN4, PTPRC, PTPRE, RAB5IF, RABGAP1L, RAF1,
RAP1B, RAP1GAP2, RAP2A, RASGRP1, RASSF1, RBM39, RESF1, RFTN1, RHOA, RHOB, RNF139, ROCK1, RPL13AP6, RPL23, RPL26, RPL27, RPL36, RPL37, RPL38, RPL39, RPL9, RPS23, RPS25, RPS27, RPS28,
RPS29, RPS3, RUNX3, S100A4, S100A6, S100A8, S100A9, SAT1, SCAF8, SCP2, SEC61B, SEPTIN7, SERINC1, SERPINB2, SERPINB9, SF3B1, SGK1, SLC16A6, SLC20A1, SON, SPG11, SPP1, SREK1, SRP9, STARD7,
STAT3, STK10, STOM, SYNE1, SYNE2, TAPBP, TARP, TBK1, TBX21, TCIRG1, TENT5A, TGFBR3, THAP12, TMA7, TMBIM6, TMEM50A, TMEM59, TMEM87A, TMSB4X, TMX4, TNFAIP3, TOMM7, TRAPPC8, TRBC1, TRDV3,
TRGC2, TRIM22, TSC22D3, TUBA1A, TXNIP, TYROBP, U2AF1, UBA52, UFM1, UQCR10, UQCRB, VOPP1, VPS26A, WASHC2C, WDR82, XPO1, YWHAB, YWHAQ, YWHAZ, ZBTB38, ZFAND6, ZNF148, ZNF160, ZNF292, ZNF721

Down-regulated or lower (225):
ALDOA ALOX5AP ANP32B ATF4 ATP5F1C ATP5MG ATP5PD BHLHE40 BTG1 CAPG CCNH CCT4 CD27 CD7 CDKN1A CENPU CISH CLC CLDND1 CORO1A COTL1 COX7C CREM CXCR4 DDIT4
DGKA EEF1B2 EEF1G EEF2 EIF1 EIF2S2 EIF3E EIF3H EIF3L EIF4A1 ENO1 ERP29 EVI2A FBL FCER1A FOS FOSB FTH1 GABARAPL1 GADD45A GAPDH GDI2 GNAS GOLGA8B GPI
GPX1 GSTO1 GTF3A GYPC GZMK H2AZ1 H4C3 HBG2 HEBP2 HINT1 HLA-DRB4 HNRNPAB HSP90AB1 HSPA8 HSPD1 ID1 IER3 IL18RAP IL2RB IL32 IL7R IMPDH2 IRS2 JUN JUNB
KARS1 KLRB1 KPNA2 LAPTM5 LDHA LDHB LEPROTL1 LGALS2 LRRN3 LSM7 LTB MAL MCL1 MCM6 METTL9 MIF MIR22HG MMD MZT2A NCOA4 NDEL1 NELL2 NOP10 NOSIP NPM1
NSA2 NXT1 PABPC1 PCBP1 PCLAF PCNA PDE4B PF4 PHB2 PIK3IP1 PKM PLP2 PNP PPBP PPIA PPIF PSMA6 PTTG1 RACK1 RAN RGCC RGS1 RHOH RNF138 RPL10A
RPL11 RPL12 RPL13 RPL13A RPL14 RPL15 RPL17 RPL18 RPL18AP3 RPL19 RPL22 RPL23A RPL24 RPL28 RPL29 RPL3 RPL31 RPL32 RPL36A RPL4 RPL41 RPL5 RPL7A RPL8 RPLP0
RPLP0P6 RPLP1 RPS12 RPS13 RPS14 RPS14P3 RPS15 RPS15A RPS16 RPS17 RPS18 RPS2 RPS20 RPS24 RPS26 RPS27A RPS3A RPS4X RPS4Y1 RPS5 RPS6 RPS9 RPSA RRM2 S100A10
S100A12 SARAF SATB1 SEC31B SELL SHMT2 SIK1 SLC25A5 SLC25A6 SLC2A14 SLC2A3 SLC38A2 SLC7A5 SMAD7 SNHG32 SNRPD2 SORL1 SPOCK2 SRSF2 STK17B TAGLN2 TALDO1 TGFBI TKT TOP2A
TPI1 TPT1 TRAC TRAJ17 TRIM28 TUBA1B TUBA1C TUBA4A TUBB TUBB4B TYMS UBB UBC UBE2C UBE2S UQCRC1 VAPA VCAN VDAC2 VEGFA VIM YBX3 YPEL5 ZNF331 ZWINT

Set: LGLL - Large granular lymphocytic leukemia C1522378 human GSE10631 sample 47
Study: GSE10631
